Gene set: BCKDK knockdown 96h HEPG2
Species: Homo sapiens
Database: Enrichr library L1000 Kinase and GPCR Perturbations
Set type: genes differentially expressed after knockdown, knockout, mutation or overexpression of the named gene
Resource: https://clue.io/

Up-regulated or higher (300):
A2M, ABO, ACKR5, ACP1, ACVRL1, ADAM20, AGO4, AGRP, AKAP4, ANGEL1, APBB2, APOOL, ARHGAP26, ARL5A, ARRB2, ARSF, ATG5, ATP1A2, ATP4A, ATP6V0A4, ATRN, BCL3, BNC1, BTG4, C3AR1,
CA5A, CAMK4, CAPN5, CBX8, CCDC102B, CCDC30, CCL16, CCNP, CD1D, CD209, CD5L, CD83, CD84, CDK20, CDKL3, CES1P1, CES3, CFLAR, CGREF1, CIITA, CLDN6, COL19A1, CORT, CREB1, CREG1,
CRHR1, CROCCP3, CRYBG2, CST8, CYP11B2, DCHS1, DDN, DGCR6L, DNAJB14, DNAJC10, DNAJC4, DOC2A, DPY19L1, DPYS, DR1, DTWD1, DYNC1LI2, ECM2, EFNA4, EFNB1, EID1, EIF3M, EML2, ENPP4, ERBB3,
FABP5, FAM106A, FAM89B, FAM8A1, FKBP6, FN3K, FPR3, FSCN2, FZD3, GAST, GDPD2, GGTLC2, GID8, GNA14, GPR137, GPX5, GRM2, GTF3C5, GUCY1A2, GUCY2D, H2AC4, H2BC7, H3-4, H3C7, H3C8,
HBP1, HCG9, HECW1, HMGB3, HMGN5, HOXA6, HPGDS, HS6ST1, HSPB1, HSPB6, HTR4, HTR6, IBA57, IDH1, IGFBP3, IGHA1, IL1RAPL2, ITGAX, KANK3, KCNG1, KCNJ4, KCTD3, KHDRBS2, KIAA0319, KIAA1654,
KIF25, KIR2DL4, KLK13, KLK5, KRT5, KRT75, LANCL1, LCMT2, LENEP, LILRP2, LLPH, LOC100093698, LPAR1, LRRC32, LRRC61, LTF, LYRM9, MAPK11, MCAM, MCOLN1, ME1, MECP2, MED7, MFSD6, MGAT3,
MIP, MLXIPL, MOCS1, MPST, MRPL11, MRTFA, MS4A4A, MS4A5, MSI1, MSRB1, MUC6, MYCNOS, MYH11, NAALAD2, NBR2, NDP, NEU3, NEUROG3, NFIL3, NGFR, NOAZFP, NPHS1, NPIPB3, NRXN1, NUP107,
NUP210, NUP42, NUP54, NXPH4, NXT2, ONECUT1, OPA3, OR10J1, OR1E1, OR2C1, OSGIN1, OTUB1, OXSM, P2RX2, P2RX3, PAPPA2, PCDHGA1, PCDHGA8, PHF24, PHGDH, PLCB3, PLD3, PLEKHF1, PLEKHG3, PLIN1,
PLN, PMS2P4, POLH, PPP2R2B, PPP5C, PRMT1, PSMB9, PTGIR, PYGL, RAB3GAP2, RAB6B, RANBP1, RAPGEF2, RBKS, RCC1, REST, RFX3, RNF113A, RNF5, RPRM, RPS14, RPS16, RRAGA, RRP8, RYR2,
SACK1E, SAMD14, SAMSN1, SCARB1, SCARF1, SCIN, SCN10A, SCN2B, SDHA, SEC31B, SECISBP2L, SEMA3F, SEMA6B, SFRP5, SH2D1A, SIKE1, SLC17A7, SLC1A2, SLC22A7, SLC25A22, SLC26A1, SLC29A1, SLC39A9, SLC6A2, SLCO1C1,
SOCS7, SPACA9, SPTBN2, SRSF11, SSTR3, ST3GAL1, STX2, SUGP1, SUMO4, SUPT4H1, SYMPK, TAC1, TACR2, TAS2R3, TBCD, TCAP, TEX13A, THOC7, THPO, TIMELESS, TIMM44, TMEM176A, TMEM208, TMF1, TMSB4Y,
TNFRSF13B, TOPBP1, TP53I11, TPM4, TPP1, TRAT1, TREM2, TRPV6, TTF1, UCN, UCP1, USP2, USP29, VARS1, VAV1, VGF, VN1R1, VPS26C, ZFAND6, ZFR, ZNF281, ZNF345, ZNF7, ZNF787, ZSCAN9

Down-regulated or lower (300):
MYO19, ALS2CL, SLC22A8, SETD4, ABI1, NDRG3, SPAM1, SAC3D1, TUBBP5, RPL6, PKDREJ, DHTKD1, DDX41, PRSS12, BICRAL, MTCL1, NPY5R, VENTXP1, SIAH2, PRPF18, NUDT7, HECA, PER2, LOC399491, COL4A2,
PPM1F, USH2A, DSTYK, HIPK3, LMO7, RPS12, PTPRS, VPS52, ACBD3, RPL32, ZNF200, METAP1, SPHK2, QARS, PLIN3, TSLIG3A, RPS24, ANXA4, ATAD3A, PYCR3, TXNDC9, LYPLA2, RCN3, ACAP2, BORCS6,
SLC38A12, IFNA2, DIS3, SLC11A2, JTB, NKIRAS2, ATP13A2, ERC2-IT1, JMJD7, LINC01711, NTSR1, WASHC4, ADAM22, RPS2, FKTN, GPN3, ZNF384, TCP11L1, DCLRE1C, VDAC1, TPT1, C8ORF60, ACTR1A, DNAJC11, IFNA10,
THADA, ZFR2, PPP1R3A, NPPB, IPO8, DRD4, LINC00328, CC2D2B, HTR1F, RPLP0, CLCC1, CLDN18, SRRD, ZMYM4, ANXA13, SCNN1D, MAP4K2, FNDC3B, VAT1, LOC145678, SLC12A3, CHAF1B, GUCY2F, RASSF8, ATXN2L,
ALKBH4, BCL2L14, COLGALT1, PSMD2, GNG10, CETP, DRG2, RAB7A, COMP, TRIM10, RAD54L2, ATP13A3, TRIM28, PRKAR2A, C6orf47, SSH3, SLC47A1, APBB1, PBOV1, WDFY3, MANBA, EPS8L3, PPIC, FASTK, XRCC1,
TBL2, YBX3, RRAGB, HYI, PGR, MATN4, GATA4, ZIC4, ENTREP1, ATP5MG, ATP5IF1, VPS4A, ADGRV1, TRIM3, ATG4B, MILR1, DNAJB12, KRT33B, ABHD5, PNPO, SND1, NCBP3, SLC22A2, KCNJ6, FOXJ3,
PTPN18, EIF4A1, ANKRD36BP2, SSB, DLX5, ANKH, MAGEC3, GPX7, BCAS2, ACSL6, ADAM12, GLB1L, BMPR2, GREM2, RPL41, LRRC41, TCP10L3, FOSL1, PRKAG2, GPR135, HIVEP3, GSR, C2CD5, TLCD3A, PRKD2,
HS3ST1, CDH15, STK25, MED20, INSL6, NAA80, TAOK1, CDK10, CABP2, MTHFSD, CLCN7, MTHFR, NUDT18, SOX3, SLC19A1, PPIA, ATP6AP1, ARPC4, GSG1, ST3GAL2, SNRPC, PPDPF, TMEM50A, MINK1, RBM19,
HDAC6, PVT1, ITGB3, PCYT1A, BRF1, THEM6, THBS1, EEF1A1, CNKSR1, RPS27A, ST8SIA2, POFUT2, TGM3, MAN1B1, BACH1, AP2M1, PRELID3A, COL4A4, SLC25A14, PRDX6, HSPA8, POMT2, ELK4, MCPH1, CHST3,
KDM4D, PAFAH2, CNPY3, SEMA4F, NPY2R, CLBA1, CA5B, EVC, DLEU2, RPN1, HIC1, C3orf36, TBC1D22A, PRDM16, RPL14, TGFBR1, AZGP1P1, DDX43, KIN, SOCS3, WDR77, RPL30, UNC119, EXOG, ATP6V1D,
STK3, ARHGAP45, CLPB, SRSF2, SLC5A4, MAP4, PYCR1, TRAPPC14, PSMB6, NDUFA13, ZNF189, ETV2, RNF141, COLQ, GNA11, ASPSCR1, BTN1A1, ACTG1, PICK1, LMO1, GDF15, UNC45A, NT5DC3, ADPRM, MTMR8,
PGRMC2, CBARP, DOK3, ZHX3, LRRC3, CCDC70, NKRF, RPS15A, DLL3, TPI1, GBA1LP, CMKLR2, CCDC82, USP21, DUSP26, TUBA1C, GPR25, TLE6, DHX34, RPS15, KCTD9, ADCY8, JAK3, HMHB1, RASA3
